Organism: Homo sapiens
Source: Enrichr library LINCS L1000 Chem Pert Consensus Sigs
Set type: genes differentially expressed after treatment with a drug or compound
Resource: https://maayanlab.cloud/sigcom-lincs/#/Download

Up-regulated or higher (246):
MAP3K4, CHST2, FMOD, ZFP36L2, MBNL1, IGSF1, RNF144A, RNF4, SLC29A1, PPL, FABP4, ZIC1, SOX10, DENND1B, HEBP2, GPAA1, CPE, SREBF2, AHNAK2, PCOLCE, PROM1, CHST3, SERPINI1, ARHGAP1, SLC7A7,
TAP2, FGF13, NDRG1, KRT5, MAGED2, COL5A2, S100A7, CTSZ, CHN1, PELI1, BTG1, LAMB1, CFD, SRPX, CD200, CDKN1C, AREG, PRDX2, PRELP, EEF1D, CILP, TJP1, IRAK1, BPHL, PTN,
MUC16, XPNPEP1, CREB3L2, HS3ST3A1, KIFC1, GABRP, EFHD2, DPT, MAF, SMARCA4, PNMA8A, SPRY1, TNS2, KLK10, LYPD3, THSD7A, PDLIM4, RASL11B, TPPP3, ADAMTS1, INHBB, ITIH5, UFC1, OBSL1, INAVA,
RIPK2, SQLE, ADIPOQ, CPA3, CRYBG1, COL18A1, SFRP1, NID2, GATM, PLAT, PPOX, APOD, CD36, COLGALT2, CD74, HTRA1, RUNX1T1, DPYSL3, ANKS1A, HBD, PKP1, LRIG1, TCN1, NFKB2, ACKR1,
TM4SF1, COL6A1, PDE2A, PODXL, NPTX2, MFGE8, HBB, TCF4, MAGED1, STAR, SPRR1B, GRB7, GFPT2, KLK5, NOTCH1, DEPTOR, CDSN, DENND2D, AQP3, FAM110B, CPSF1, MAN1A1, FAM117A, GNAS, GPC3,
AXIN1, CST4, RPS4Y1, KHDRBS3, ARHGEF40, KRT23, XBP1, TGFBR3, TRIB2, ABCC3, SOD3, DLST, VLDLR, EFNB2, JADE1, EFNA5, ADGRL4, CIDEC, ARG2, NCALD, APBA2, THY1, COL15A1, DOCK9, TBC1D9B,
DDR2, CASP2, CNPY3, PGAP3, PI3, HOXC6, NOTCH3, CD209, TEK, LYVE1, NAV3, TMEM109, ADD2, BHLHE41, CHAC1, RAPGEF5, DAXX, ITM2A, CXCL12, CANT1, PDZRN3, TRPS1, STC2, KIF2C, GPM6B,
CSF1R, ARHGEF6, FGF9, COL14A1, VCAN, DHCR24, NCK1, SPRR3, WBP11, THBS4, SDC2, PARP2, SLC6A14, STC1, ADD3, ZNF589, LRRC17, PLXDC1, CAST, HLA-DQA1, ANGPTL2, KRT6B, F13A1, GIMAP5, AQP1,
VPS52, SLC6A15, HLA-DQB2, YKT6, DPP4, DLK1, CSGALNACT1, OLFML2A, TUBB2A, SMC1A, REPIN1, PGBD5, LAMP5, PRSS3, PLIN1, ZNF395, KRT14, FRY, ANK2, DSG3, PHKB, TXNIP, CPB1, LRRN3, CBX7,
TIMP3, CDC20, CX3CR1, MARCKS, CTSV, HLA-DPA1, PCDH9, PTGER3, CDC25B, HLA-DMA, TRIM29, CD34, NEU1, USP7, HLA-DRB1, KIT, SLC7A8, KRT2, WWTR1, CYTL1, PDGFRA

Down-regulated or lower (248):
TYMS, DAPK1, SLC25A24, KMO, HSD17B6, NBEAL2, KRT20, DCAF10, PWWP3A, CHMP4A, UNG, WT1, TXNDC9, SCAF11, SLC26A3, OPTN, TCIM, GDF15, ETNK1, THBS1, SAMSN1, S100A12, NPTN, DCXR, YTHDF1,
PLA2G2A, PIK3C2B, FBXO11, MT1E, CUL4A, FZD5, SMAD3, TOMM70, KIF5B, FUBP3, YME1L1, SFTPA2, TDO2, TSNAX, CXCL10, CRK, SGK1, MRPS12, SYNC, ADM, POU2AF1, PLA2G7, IL32, ST18, SRSF1,
TNNC1, SLC1A1, CYP3A5, TOX, PAGE4, TMEM131, IFI27, WEE1, RARRES2, CXCL9, LECT2, MT2A, MLC1, KRT18, FOXF1, NAT1, ATMIN, EIF5A, CDH2, TSC22D1, ADH1A, NAT2, FAM169A, NQO1, CEACAM6,
AQP4, CCDC88A, SLC39A8, MID1, ZBTB20, ANOS1, CEACAM7, EAF2, FAR2, ELF3, HIBCH, TLE1, AKR1B10, BAD, HOPX, UGT2B17, CMC2, ATP2C1, MRPL12, UBE3C, LGMN, CYB561, RHOB, MXI1, ISG15,
CYBA, CKS2, SDC4, LCN2, TCL1A, OAZ1, PDHX, SLC15A2, DCK, BCL2A1, NEK4, PCP4, PTK7, SULT1A1, SULT1A2, ALDH3A1, SLCO1B1, FEZ1, PDLIM5, NEBL, TMEM135, GCAT, EMX2, OIP5, DMXL2,
IFT74, ATP9A, UBE2S, ARPP19, NAA50, SLCO1B3, SFTPC, ZMAT3, DNAJC15, EED, ATF3, HMG20B, MAFF, IFT57, PHACTR2, PLCB4, ILK, OLFM4, SPATS2, TCEAL4, SFTPB, CXCL11, HPR, SULF1, MN1,
ARAP2, CKB, TGFB2, CYP4F3, FABP1, WFDC1, MZB1, CHP1, ERAP2, CDK19, TMEM126B, ATG3, ITPRID2, STOM, TIGAR, MYBPC1, EPCAM, JPT1, KLF9, BIK, GYS2, ALDH5A1, SPOCK2, ZKSCAN1, RAB5IF,
ABCC4, EPHB2, NUP160, SERPINA1, TPM2, ARPC5, CYP2C8, CSRP1, SS18L1, CENPX, ADAT1, CDC34, CUX2, CHEK1, MT1HL1, HAMP, CTSS, TMEM267, GPNMB, TNFRSF17, CD52, ALCAM, SLC7A11, ACKR3, CXCL13,
RGS13, SMARCD2, WASHC4, NFATC3, SPON1, KYNU, PRSS21, ATP13A3, PIM2, DEFA4, GNG10, OGFOD1, DUSP2, ASCC3, BMP2, CASP10, MT1H, SEL1L3, CPS1, CLIC4, RETREG1, CPB2, TSEN2, ITGAE, AKAP12,
ADH1C, C5, ORM1, LPCAT1, ADAMDEC1, CAMK2N1, GPRC5A, GRSF1, RAB40B, GBP1, HOXD11, NIP7, HTATIP2, PCNA, RAB29, NDUFAB1, GNPTAB, RNF114, MFAP2, PPFIA1, SORD, PON1, CSK

Gene set: SA-1938820
